Set: CPC014 A549 6H-hy-10044-10.0
Species: Homo sapiens
Database: Enrichr library LINCS L1000 Chem Pert
Set type: genes differentially expressed after treatment with a drug or compound
Resource: https://clue.io/

Up-regulated or higher (72):
- ACTG1 (actin gamma 1)
- ADGRE5 (adhesion G protein-coupled receptor E5)
- AGL (amylo-alpha-1,6-glucosidase and 4-alpha-glucanotransferase)
- AKAP6 (A-kinase anchoring protein 6)
- AKR1A1 (aldo-keto reductase family 1 member A1)
- ALDH3A2 (aldehyde dehydrogenase 3 family member A2)
- AOX1 (aldehyde oxidase 1)
- ARHGAP12 (Rho GTPase activating protein 12)
- ARIH1 (ariadne RBR E3 ubiquitin protein ligase 1)
- ASAP3 (ArfGAP with SH3 domain, ankyrin repeat and PH domain 3)
- ATF4 (activating transcription factor 4)
- BIRC2 (baculoviral IAP repeat containing 2)
- BMP10 (bone morphogenetic protein 10)
- BMP3 (bone morphogenetic protein 3)
- BRCC3 (BRCA1/BRCA2-containing complex subunit 3)
- BRWD1 (bromodomain and WD repeat domain containing 1)
- C11orf71 (chromosome 11 open reading frame 71)
- C1orf35 (chromosome 1 open reading frame 35)
- CALM1 (calmodulin 1)
- CAPN10 (calpain 10)
- CASP6 (caspase 6)
- CCDC59 (coiled-coil domain containing 59)
- CCDC6 (coiled-coil domain containing 6)
- CCNA1 (cyclin A1)
- CD33 (CD33 molecule)
- CD3E (CD3 epsilon subunit of T-cell receptor complex)
- CDC42BPA (CDC42 binding protein kinase alpha)
- CHRNG (cholinergic receptor nicotinic gamma subunit)
- CLDN15 (claudin 15)
- CNOT6 (CCR4-NOT transcription complex subunit 6)
- CPN2 (carboxypeptidase N subunit 2)
- CREB1 (cAMP responsive element binding protein 1)
- CRYZ (crystallin zeta)
- CTTN (cortactin)
- CUL4B (cullin 4B)
- CYP4A11 (cytochrome P450 family 4 subfamily A member 11)
- CYP51A1 (cytochrome P450 family 51 subfamily A member 1)
- DENR (density regulated re-initiation and release factor)
- DMWD (DM1 locus, WD repeat containing)
- DSN1 (DSN1 component of MIS12 kinetochore complex)
- EAF2 (ELL associated factor 2)
- EPHA3 (EPH receptor A3)
- ETHE1 (ETHE1 persulfide dioxygenase)
- ETV2 (ETS variant transcription factor 2)
- FAM50A (family with sequence similarity 50 member A)
- FAM53C (family with sequence similarity 53 member C)
- FKBP1A (FKBP prolyl isomerase 1A)
- GPR22 (G protein-coupled receptor 22)
- GPR65 (G protein-coupled receptor 65)
- GTF2H3 (general transcription factor IIH subunit 3)
- HEMK1 (HemK methyltransferase 1, mitochondrial release factors N(5)-glutamine)
- IDUA (alpha-L-iduronidase)
- IGSF9B (immunoglobulin superfamily member 9B)
- KIAA0319L (KIAA0319 like)
- KIAA0753 (KIAA0753)
- KIF1C (kinesin family member 1C)
- KIF2C (kinesin family member 2C)
- LDLRAP1 (low density lipoprotein receptor adaptor protein 1)
- LONRF3 (LON peptidase N-terminal domain and ring finger 3)
- MPC2 (mitochondrial pyruvate carrier 2)
- NRF1 (nuclear respiratory factor 1)
- PLEKHH3 (pleckstrin homology, MyTH4 and FERM domain containing H3)
- POU4F2 (POU class 4 homeobox 2)
- PRCP (prolylcarboxypeptidase)
- PROS1 (protein S)
- PTK2B (protein tyrosine kinase 2 beta)
- RAB11FIP2 (RAB11 family interacting protein 2)
- STK10 (serine/threonine kinase 10)
- TOP2A (DNA topoisomerase II alpha)
- TRIM13 (tripartite motif containing 13)
- TRPM3 (transient receptor potential cation channel subfamily M member 3)
- TWF2 (twinfilin actin binding protein 2)

Down-regulated or lower (53):
NFIB, OR7C1, SESN1, ABCC6, CDKL3, DPF2, NRAS, AURKA, ZNRF4, COL4A3, PRKCI, CD40, ACKR2, MPP3, ZNF821, CDK19, CLPP, RASA1, ZNF84, LHCGR, ELF5, P2RY14, ADH5, CASKIN2, FAM149B1,
LINC00588, ABCE1, CENPC, ARIH2, RAI14, ZNF83, MELK, ZNF274, BAHD1, FAM13A, BBLN, ZNF586, OPRM1, MYCBP2, KCNJ12, POU3F2, OLFML2B, TMEM97, ADGRB1, HSPH1, BPHL, MBNL1, GNPDA1, XBP1, PHGDH,
ABCC8, IGHM, SNHG20
